Organism: Mus musculus
Source: Enrichr library RNA-Seq Disease Gene and Drug Signatures from GEO
Set type: genes differentially expressed between conditions of a GEO RNA-seq study
Resource: http://www.ncbi.nlm.nih.gov/geo/

Up-regulated or higher (497):
Tsc22d1, Col3a1, Camk4, Edil3, Papss2, Btg2, Tubb2a, Steap3, Emc7, Hmox1, Adgrg6, Mtus1, Sft2d2, Arhgef3, Osmr, Ephx1, Higd1a, Ltbp3, Cd47, Nacc2, Cd151, Saraf, Sema3c, Nrep, Slc6a8,
Nqo1, Pbxip1, Pkd2, Rhoq, Rtl8b, Itih6, M6pr, Creb3l2, Foxc1, Cpq, Mt2, St3gal4, Rnf181, Lpar4, Nfatc1, Pebp1, Nbl1, Ctsl, Fgfrl1, Faah, Trpv4, Adcy2, Tspan31, Ldlrad3, Tgm2,
Trabd2b, Tns2, Rpn1, Hspa5, Scara3, Comp, Ybx1, Itpr3, Atg3, Col16a1, Atp1a1, Btg1, Dbi, Slc22a17, Hyou1, Prelp, Clptm1, Bgn, Gpr180, Pdrg1, Ubc, Slc25a3, Cyb5r1, Fndc10, mt-Co1,
Jund, Igfbp5, Mgat4b, Pea15a, Amd1, Efnb2, Hoxa10, Igdcc4, Ensa, Fndc3b, Lrp6, Iqsec1, Dstn, mt-Nd1, Sesn3, Lrig3, Chchd10, Hivep2, Gpc6, Enpp2, Srebf1, Cxcl12, Phyh, Ddr2, AC152063,
Rnaset2b, Actg1, Nomo1, B3glct, Dkk3, Cd81, Phlda3, Rasl12, Atp6v0a4, Timp2, Kcna6, Scn1b, Rps27a, Rplp1, Dhrs3, Adprh, Abcc1, Rps19, Smim7, Nphs1, Slc1a4, Mapk6, Pld3, Peg3, Mknk2,
Gng12, Rpl8, Chac1, Sdk2, Sdf2, Fndc3a, Dnajc3, Pttg1ip, Nupr1, Wnk1, Mthfd2, Clu, Ogn, Lemd2, Sesn2, Scd1, Plxdc2, Oat, Rps23, Slc7a2, Ngef, Hspa9, Cask, Tomm20, Msmp,
Cilp2, Gm29216, Gpsm2, Arf6, Pde4dip, Ddit4, Nfib, Prg4, Arln, Sox5, Krt16, Ndrg1, Ski, mt-Nd6, Htra4, Npc1, mt-Nd2, Rtl3, Golgb1, Tenm4, Ppp1r3c, Pam, Tgfbr3, Gadd45a, Slc20a1,
Tnfrsf21, Dbp, Rin2, Aig1, Stbd1, Irs1, Mtss2, Rps6, Dcn, Cav1, Anxa8, Ccng1, Snai2, Osgin2, Ccn2, Dtx3, Bcr, Fuca2, Col15a1, Penk, Rps29, Cyp26b1, Scd2, Alg2, Psap,
Amfr, Scrg1, Serinc3, Dst, Tns1, Map3k20, Soat1, Tm9sf3, Mxra8, Timp3, Mterf4, Csf1, mt-Cytb, Rps3a1, Ptprs, Gm28437, Stk26, Arhgef2, Dlk1, mt-Nd5, Sertad4, Tm9sf2, Fzd9, Scarb2, Mmp3,
Sec62, Ctsd, Sned1, Ppp1r15a, Slc24a3, Cnn3, Sparc, Dab2, Ccnd2, Pitx1, Tmed10, Rpl7a, Cdon, Lamp1, Sat1, Setd7, Npr3, Ext2, Ptprm, Ddit3, Ak1, Zfp385a, Hif1a, Tbx15, Adgrg2,
Samd4b, Gns, Prnp, Rpl5, Atp6v0c, Ninj1, Rtl8a, Sobp, Stk38l, GM9747, Itm2c, Gpr107, Sorbs2, Brd2, Grk5, Eif4b, Ptpn14, Psd3, Sdc1, Tmed3, Tmed4, Col6a2, Plod3, Hsph1, Cnksr3,
Bcap31, Tspan2, Mia3, Amotl2, Fchsd2, Fat4, Ell2, Lpar1, Sec14l1, Ckb, Cdo1, Cnih1, Smpd1, Rgp1, Bhlhe40, G0s2, Abi3bp, Rpl22, Cx3cl1, D630045J12Rik, Fry, Icam1, Itga5, Atf3, Atp6ap1,
Ppp3ca, Slc16a2, Flnb, Col2a1, Tm9sf4, Gabarapl1, Vill, Srgap3, Hexa, Ipo7, Sash1, Col9a1, Gdf10, Fmod, Emc10, Aff3, Adgra3, Clip4, Tmx2, Chst11, Pip4k2c, Nrk, Zbtb20, Dok1, Sorl1,
Col8a2, Gdf5, Dusp1, Htra3, Boc, Deptor, Atraid, Me1, Ucma, Klf13, Plpp3, Tcf4, Impact, Rab11fip4, Gas1, Carhsp1, Sod3, Uba52, Hoxa9, 9530068E07Rik, Kcnq5, Fbln7, Mgat4a, Id1, Zmiz1,
Hspa8, Emb, Ccn5, Selenos, Msi2, App, Pmp22, Vps26c, Hbegf, Crispld1, Tgoln1, mt-Nd4, Nr1d1, Nfia, Pkd1, Dio2, Lars2, Pdzd7, Thbs1, Foxk1, Cers2, Tpm2, Slc39a11, Rps27, LHFP,
Ergic3, Rpl30, Aldh2, Igf2r, Slc25a37, Col6a1, Slc1a5, Erp29, Galnt2, Fabp4, Ergic1, Rps12-ps3, Slc3a2, Ghitm, Rpl30-ps10, Clstn1, Maged2, Mrc2, Rps27l, Samd4, Ormdl3, Atp6v1a, Plagl1, Coxfa4l2, Smoc1,
Adam15, Abca1, Ubr4, Lynx1, Tnfrsf11b, Grem1, Gpr108, Pappa, Sdc2, Zfp385c, Grep1, Uqcrh, Loxl3, Gja1, Rpl9, Smo, Rps23-ps1, Bax, Ppp1r1b, Cebpb, Rps12, Tspan6, Tm2d2, Tmx4, Plod2,
Rab11fip5, Xylt1, Capn6, Dhrs9, Lrrc8a, Rps4x, Txndc12, Eef1g, Ppp1r3b, Vkorc1, Meltf, Foxo1, Abcc4, Rab28, Rabac1, Erlin2, Tspan3, mt-Atp6, Rpl4, Twsg1, S100b, Dlc1, Csgalnact1, Zfp385b, Fzd8,
Sulf2, Nfe2l1, Eno2, Mt1, Dse, Ifitm10, Rps21, Itm2a, Clint1, Phldb2, Lrrc32, Gm28661, Tmem63a, Ccn1, Ext1, Fibin, Chsy1, Maea, Ganab, Vim, Col27a1, Ero1a, Cnmd, Zfp521, Nedd9,
Rps3, Ism1, Fth1, Aff4, Gfpt1, Nudt4, Rps8, Hspe1, Dnm1, Pcdhgc3, Gas6, Susd6, Npdc1, Vgll4, Aen, Rps5, Tubb2b, Mcrip1, Laptm4a, mt-Co2, Slc39a7, Slc38a1

Down-regulated or lower (498):
Resf1, Snorc, Acan, Acin1, Ackr3, Acly, Actb, Adipor2, Adm2, Ahnak, Ahnak2, Akr1a1, Akt1, Aldh1a3, Aldoa, Aldoc, Alpl, Als2cl, Anapc5, Ankrd11, Anp32a, Anp32b, Anxa2, Anxa5, Ap2m1,
Ap3d1, Apln, Apoe, Aqp1, Arap1, Arcn1, Arf4, Arfgap1, Arhgdia, Arhgef1, Arpc1b, Arpc2, Arsi, Atf5, Atp1b3, Atp2b1, Atp5f1b, Atp8b2, Atrx, B2m, Bambi, Bcar1, Bicc1, Bmp1, Bmp6,
Bnip3, Bnip3l, Bsg, C1qa, C1qb, C1qc, Cab39, Cald1, Calm1, Calr, Calu, Camk2b, Capns1, Ca8, Cavin1, Cbfb, Ccdc80, Ccdc88a, Ccn4, Ccnd1, Ccnl2, Cd200, Cd63, Cd9, Cdc42,
Cdc42ep3, Cdh11, Cdk11b, Cdkn1a, Cds1, Cdsn, Cfl1, Chad, Chadl, Chd3, Chd4, Chd6, Chi3l1, Chst12, Ckap4, Clec11a, Cnn2, Col11a1, Col11a2, Col12a1, Col1a1, Col1a2, Col22a1, Col5a1, Col5a2,
Col6a3, Col9a2, Col9a3, Colec12, Copa, Copz2, Cp, Cpe, Cpxm1, Creb3l1, Csde1, Csf1r, Cst3, Ctdsp2, Ctnnb1, Ctnnd1, Ctsa, Ctsb, Cyb5r3, Cytl1, Nopchap1, Dap, Ddb1, Ddi2, Ddit4l,
Ddost, Ddx6, Dnajc10, Dpysl3, Dynll1, Eef1a1, Efemp2, Egln1, Eif1, Eif2s2, Eif3c, Eif4a1, Eif4ebp1, Eif5, Eif5b, Emilin1, Emp2, Enah, Enc1, Eno1, Epas1, Epb41l2, Eps8l2, Erdr1x, Eva1b,
Ewsr1, F13a1, Fam114a1, Fam43a, Fau, Fbn2, Fcgrt, Fdft1, Fdps, Fgfr1, Fkbp9, Flna, Fn1, Fndc1, Frzb, Fscn1, Ftl1, Furin, Fus, Fxyd3, Tbrg1, Gabarap, Gapdh, Gars1, Glg1,
Gli1, Rpl35rt, Gm42927, Gm5641, Gm9800, Gm9843, Gnai2, Gnas, Gnb1, Gnb2, Gnb4, Gpc1, Gpnmb, Gpx3, Grb10, Grn, Gsk3b, Gtf2i, Gys1, H1f0, H1f2, H2-D1, H2-K1, Hapln1, Hdgf,
Hdlbp, Hhip, Hip1r, Hipk1, Hipk3, Hmgcs1, Hnrnpa2b1, Hnrnpu, Hpgd, Hsp90aa1, Hsp90ab1, Hsp90b1, Hspg2, Ibsp, Igf1r, Igfbp4, Igfbp7, Igsf10, Ihh, Inppl1, Insig1, Isg20, Islr, Itga10, Itgb1,
Itm2b, Ivns1abp, Kdelr3, Kdm2a, Kdm6b, Klf2, Klhl5, Kras, Laptm5, Lasp1, Lbh, Lcp1, Ldha, Ldlr, Lgals1, Lgals3bp, Lgmn, Lmo7, Lox, Loxl2, Loxl4, Lrp1, Lrp4, Lsp1, Ltbp2,
Luc7l2, Lum, Lyz2, Maged1, Map1lc3b, Mapk3, Marcks, Matn1, Matn4, Mbnl1, Mdfi, Mdm4, Mef2a, Mef2c, Mef2d, Mest, Mfge8, Mgp, Mia, Mif, Mmachc, Mme, Mmp13, Mmp14, Mmp2,
Morf4l1, Mpeg1, Msn, Mxd4, Myadm, Myl6, Myo10, Myo5a, Myo6, Myoc, Ncor1, Nedd4, Nfat5, Nisch, Noct, Nog, Npr2, Nrbp2, Nrp1, Nrp2, Nuak1, Ogt, Olfml3, Omd, Osbpl5,
P4ha1, P4ha2, P4hb, Pabpc1, Panx3, Pck2, Pcolce, Pcolce2, Pcsk6, Pdap1, Pdia6, Pdk1, Pfkl, Pfn1, Pgam1, Pgk1, Phldb1, Phospho1, Pink1, Pkdcc, Pkm, Plcd1, Plec, Plekha5, Plin2,
Pltp, Plxnb1, Plxnb2, Postn, Ppfibp1, Ppia, Ppib, Ppp1ca, Prdx1, Prdx4, Prdx5, Prelid1, Prex1, Prkg2, Prpf38b, Ptch1, Ptgis, Ptgs2, Pth1r, Ptma, Ptp4a1, Pycr1, Rab31, Rabl6, Rac1,
Raf1, Ralbp1, Ramp1, Raph1, Rasa3, Rbm25, Rbm39, Rbm5, Rbp4, Rcn3, Rcor2, Rdx, Rflna, Rftn2, Rhoa, Rhoc, Rpl10, Rpl10a, Rpl13a, Rpl17, Rpl18a, Rpl24, Rpl28, Rpl28-ps1, Rpl29,
Rpl3, Rpl32, Rpl34, Rpl41, Rpl6, Rplp0, Rpn2, Rps11, Rps12l1, Rps15, Rps24, Rps26, Rps28, Rpsa, Rrbp1, Rtn4, Runx2, S100a11, S100a13, S100a4, S100a6, Safb2, Scarb1, Scube1, Scube3,
Sdc4, Sdf4, Selenop, Serinc5, Serp1, Serpine1, Serpine2, Serpinf1, Serpinh1, Sf3b1, Sfrp5, Sgms2, Shisa4, Shisa5, Sidt2, Sirpa, Slc12a4, Slc13a5, Slc16a3, Slc25a36, Slc35a3, Slc38a10, Slc38a3, Slc38a6, Slc39a14,
Slc40a1, Slc43a2, Slc43a3, Slc44a2, Slc6a6, Slc8a3, Smad3, Smoc2, Smpd3, Son, Sox9, Sp7, Spns2, Spp1, Srsf11, Srsf6, St3gal1, Stc2, Steap4, Stk11, Stox2, Surf4, Susd5, Swap70, Tab2,
Tbc1d4, Tcf25, Tcf7l2, Tfrc, Tgfb1, Tgfb3, Thbs2, Thy1, Timp1, Tln1, Tmed9, Tmem119, Tmsb10, Tmsb4x, Tnc, Tnfaip2, Tns3, Tpi1, Tpm1, Tpm4, Tpt1, Trib3, Trim2, Tsc22d3, Tspan4,
Tuba1a, Tuba1b, Tubb5, Ube2r2, Ugdh, Unc5b, Usp53, Utrn, Vav3, Vcp, Vegfa, Vldlr, Wif1, Wipi1, Wnk4, Wnt5b, Wsb1, Wsb2, Wscd2, Wwp2, Ypel3, Ywhaq, Ywhaz

Gene list: pterosin B Chondrocyte GSE75995
Study: GSE75995
